Gene set: CDK9
Organism: Homo sapiens
Source: Harmonizome dataset CM4AI KOLF21J CRISPRi Gene Perturbation Atlas
Set type: gene perturbation
Association: gene-gene perturbation associations by differential expression of gene A following perturbation of gene B
Measurement: gene expression by RNA-seq
cyclin-dependent kinase 9. The protein encoded by this gene is a member of the cyclin-dependent protein kinase (CDK) family. CDK family members are highly similar to the gene products of S. cerevisiae cdc28, and S. pombe cdc2, and known as important cell cycle regulators. This kinase was found to be a component of the multiprotein complex TAK/P-TEFb, which is an elongation factor for RNA polymerase II-directed transcription and functions by phosphorylating the C-terminal domain of the largest subunit of RNA polymerase II. This protein forms a complex with and is regulated by its regulatory subunit cyclin T or cyclin K. HIV-1 Tat protein was found to interact with this protein and cyclin T, which suggested a possible involvement of this protein in AIDS. [provided by RefSeq, Jul 2008] (NCBI Entrez Gene Database, 1025)

Increased expression (275):
TNFRSF6B, GYPB, MFAP4, PECAM1, LYNX1, HCRTR2, CXCL1, HAS1, GNAT3, MROH2B, ZNF324B, PSCA, TAS2R1, GRIA2, TNNI1, SERPINE3, CCNB3, GSTM5, LRRC55, KCNJ4, CACNA1I, APOA2, FETUB, ASB12, ADH1A,
CLEC5A, DLX4, BTBD17, PRSS21, MEIG1, PSD2, CD34, MNX1, PASD1, NLRP7, NLRP5, OR14A2, GPR179, RNASE1, CCDC83, TMEM121, NPIPA8, SP6, REM1, C2orf78, NMUR1, ABCA2, PNLDC1, FAM9C, KRTAP5-2,
ALDH8A1, IL33, PPBP, LY6S, DNAAF1, LMNTD1, ACSL5, ASB4, BHLHE41, FAM228A, PRDM7, ACE2, FGFBP2, TIMD4, ZFP1, SEPTIN14, VSIR, PNMA6F, LITAFD, FAM240A, CPNE8-AS1, IRF2-DT, LOC124903233, H3-7, CFAP276,
ALKAL1, CARMIL3, FYB1, MIP, C1orf162, NR1H4, SLC6A5, SLC6A1, CHRND, AKAP14, GPR55, RXFP2, CTRC, NPPC, KNG1, RAI2, LRRD1, ZC3H11C, C3orf80, OR7C1, VSX2, VIT, CFAP99, ACTL8, RAET1L,
FAM3D, HBA2, AKAP3, WEE2, BSND, GAGE10, RUFY4, FZD1, NIPAL4, HKDC1, PAGE4, CLEC4D, ALOX5AP, EMP1, CRHR1, VWA3B, KCNN4, SUN3, CARD6, CHI3L2, ABCA12, CD177, WFDC8, EDN2, EBLN1,
RAD51AP2, FNDC1, KLHL1, CYP2C18, PCDHGB4, SPATA31A1, OR9Q1, ONECUT3, OR9A4, BPI, ZMYND15, WFDC6, SLFN12L, KISS1, XKR3, CCNA1, GBX2, SLC51B, PLA2G5, ATP6V0D2, TTC22, SMPD3, ZPBP, BTG4, GOLGA8T,
GCNT3, LRRC24, FRMPD2, IL17REL, HEPN1, OPTC, ZNF534, SLA, NUTM2B, SP100, P2RX2, SLC7A4, LST1, FGR, LYZ, PPEF1, INSM1, CTSS, DCT, SPINK9, LRRC74A, ASAH2, CFAP126, UAP1L1, CEACAM19,
AZIN2, MCOLN3, ELL3, MIF, ELK1, C6orf62, EEIG1, TMEM223, FAHD2A, GNMT, PIAS4, RAN, MRPL47, BRF1, AP5M1, TLE5, DCAF12, CLDN18, FAM110D, GNA15, PCDH19, GABRA1, SLC1A5, BLOC1S3, NDRG2,
ZNF22, ARHGAP44, GLMP, HDAC3, PROC, SAMD15, ZNF276, C10orf105, SEH1L, AP4M1, ZBED6, IQCN, PPP1R1C, UCHL5, PMVK, CACYBP, TMEM35A, MPP2, TMEM44, KGD4, NUP98, HIF1AN, PPA1, SPATS1, HSP90AA1,
SUPT7L, AIMP1, TJAP1, ARHGAP26, RFESD, DUSP18, PIGS, STEAP2, CBX5, MYOZ3, ATP6V0E2, TUBA1B, SH3GL3, NAA40, MDH1B, WDR77, CPLANE1, CCDC181, DGKZ, CALD1, NALCN, CLTB, ZNF692, TTC31, MID1,
PARP1, SFT2D1, NAPB, LMF1, ADIPOR1, SLC7A6, MCM8, COL9A3, TSC22D2, RPL36AL, ALKAL2, BRAT1, FBXL12, USP24, ZCCHC9, H2AC21, SMIM18, CEMIP, ZMIZ2, FA2H, COX6C, GLS, EIF2S3, RPL18A, EIF2B5

Decreased expression (134):
- ASB18 (ankyrin repeat and SOCS box containing 18)
- ZNF578 (zinc finger protein 578)
- TSBP1 (testis expressed basic protein 1)
- DENND6B (DENN domain containing 6B)
- GRAMD2A (GRAM domain containing 2A)
- CDC42EP5 (CDC42 effector protein 5)
- BCL11B (BCL11 transcription factor B)
- ZFP57 (ZFP57 zinc finger protein)
- FXYD2 (FXYD domain containing ion transport regulator 2)
- RAMP3 (receptor activity modifying protein 3)
- DCST2 (DC-STAMP domain containing 2)
- THPO (thrombopoietin)
- ASCL3 (achaete-scute family bHLH transcription factor 3)
- ANGPTL7 (angiopoietin like 7)
- GREM1 (gremlin 1, DAN family BMP antagonist)
- CD8B (CD8 subunit beta)
- FADS6 (fatty acid desaturase 6)
- AMBP (alpha-1-microglobulin/bikunin precursor)
- SPON2 (spondin 2)
- TRPC6 (transient receptor potential cation channel subfamily C member 6)
- DRICH1 (aspartate rich 1)
- JAG2 (jagged canonical Notch ligand 2)
- EQTN (equatorin)
- HSBP1L1 (heat shock factor binding protein 1 like 1)
- PDE6A (phosphodiesterase 6A)
- ENPP6 (ectonucleotide pyrophosphatase/phosphodiesterase 6)
- SCARA5 (scavenger receptor class A member 5)
- ATP13A4 (ATPase 13A4)
- IZUMO1 (izumo sperm-oocyte fusion 1)
- GDA (guanine deaminase)
- CX3CL1 (C-X3-C motif chemokine ligand 1)
- CASS4 (Cas scaffold protein family member 4)
- NIBAN3 (niban apoptosis regulator 3)
- UPK1B (uroplakin 1B)
- DYDC1 (DPY30 domain containing 1)
- NCR3LG1 (natural killer cell cytotoxicity receptor 3 ligand 1)
- SERPINB4 (serpin family B member 4)
- CCDC9B (coiled-coil domain containing 9B)
- DNAAF8 (dynein axonemal assembly factor 8)
- LGR5 (leucine rich repeat containing G protein-coupled receptor 5)
- MZB1 (marginal zone B and B1 cell specific protein)
- FAM209B (family with sequence similarity 209 member B)
- DHX58 (DExH-box helicase 58)
- ITGB4 (integrin subunit beta 4)
- HPCA (hippocalcin)
- TCF19 (transcription factor 19)
- RHOB (ras homolog family member B)
- CHEK2 (checkpoint kinase 2)
- GRIK2 (glutamate ionotropic receptor kainate type subunit 2)
- FAT4 (FAT atypical cadherin 4)
- SHROOM1 (shroom family member 1)
- AK6 (adenylate kinase 6)
- RDH10 (retinol dehydrogenase 10)
- CLTRN (collectrin, amino acid transport regulator)
- KIT (KIT proto-oncogene, receptor tyrosine kinase)
- RIPPLY3 (ripply transcriptional repressor 3)
- LYSMD1 (LysM domain containing 1)
- SINHCAF (SIN3-HDAC complex associated factor)
- CCDC102A (coiled-coil domain containing 102A)
- BGLAP (bone gamma-carboxyglutamate protein)
- ZKSCAN2 (zinc finger with KRAB and SCAN domains 2)
- GNG4 (G protein subunit gamma 4)
- CNOT7 (CCR4-NOT transcription complex subunit 7)
- PPM1E (protein phosphatase, Mg2+/Mn2+ dependent 1E)
- PTCD3 (pentatricopeptide repeat domain 3)
- MRPL58 (mitochondrial ribosomal protein L58)
- TRIP13 (thyroid hormone receptor interactor 13)
- SNTB1 (syntrophin beta 1)
- HDAC10 (histone deacetylase 10)
- PTBP1 (polypyrimidine tract binding protein 1)
- STX19 (syntaxin 19)
- SLC3A1 (solute carrier family 3 member 1)
- ARC (activity regulated cytoskeleton associated protein)
- GSTZ1 (glutathione S-transferase zeta 1)
- NIN (ninein)
- WASF3 (WASP family member 3)
- GPR82 (G protein-coupled receptor 82)
- EPAS1 (endothelial PAS domain protein 1)
- PADI3 (peptidyl arginine deiminase 3)
- NUTM1 (NUT midline carcinoma family member 1)
- H4C2 (H4 clustered histone 2)
- PPP2R1A (protein phosphatase 2 scaffold subunit Aalpha)
- CMTM4 (CKLF like MARVEL transmembrane domain containing 4)
- DNAAF3 (dynein axonemal assembly factor 3)
- DPEP1 (dipeptidase 1)
- METTL24 (methyltransferase like 24)
- CRIPTO3 (cripto, EGF-CFC family member 3)
- MAP4K1 (mitogen-activated protein kinase kinase kinase kinase 1)
- PACRG (parkin coregulated)
- EMILIN3 (elastin microfibril interfacer 3)
- TTPA (alpha tocopherol transfer protein)
- IGSF10 (immunoglobulin superfamily member 10)
- CEP126 (centrosomal protein 126)
- MARK3 (microtubule affinity regulating kinase 3)
- C5orf22 (chromosome 5 open reading frame 22)
- SAMD13 (sterile alpha motif domain containing 13)
- ARHGAP24 (Rho GTPase activating protein 24)
- PACRGL (parkin coregulated like)
- PAOX (polyamine oxidase)
- PCSK1 (proprotein convertase subtilisin/kexin type 1)
- C6orf52 (chromosome 6 open reading frame 52)
- ATXN1L (ataxin 1 like)
- NSD1 (nuclear receptor binding SET domain protein 1)
- CDK9 (cyclin dependent kinase 9)
- CDH24 (cadherin 24)
- CKAP5 (cytoskeleton associated protein 5)
- RBPMS (RNA binding protein, mRNA processing factor)
- POLN (DNA polymerase nu)
- P4HTM (prolyl 4-hydroxylase, transmembrane)
- FTSJ1 (FtsJ RNA 2'-O-methyltransferase 1)
- WRAP53 (WD repeat containing antisense to TP53)
- ECT2 (epithelial cell transforming 2)
- STAU2 (staufen double-stranded RNA binding protein 2)
- LMTK3 (lemur tail kinase 3)
- ALKBH3 (alkB homolog 3, alpha-ketoglutarate dependent dioxygenase)
- UPP1 (uridine phosphorylase 1)
- TYW2 (tRNA wybutosine-synthesizing protein 2)
- H3C12 (H3 clustered histone 12)
- ALPL (alkaline phosphatase, biomineralization associated)
- LYSMD2 (LysM domain containing 2)
- BCL6 (BCL6 transcription repressor)
- HS3ST2 (heparan sulfate-glucosamine 3-sulfotransferase 2)
- TRIM13 (tripartite motif containing 13)
- CBX3 (chromobox 3)
- SLC8B1 (solute carrier family 8 member B1)
- PACC1 (proton activated chloride channel 1)
- STAG2 (STAG2 cohesin complex component)
- NT5C2 (5'-nucleotidase, cytosolic II)
- WDR74 (WD repeat domain 74)
- ANKRA2 (ankyrin repeat family A member 2)
- MPHOSPH9 (M-phase phosphoprotein 9)
- TRMT1L (tRNA methyltransferase 1L)
- TRPM4 (transient receptor potential cation channel subfamily M member 4)
- VEZF1 (vascular endothelial zinc finger 1)
